# NKX6-1

Organism: Homo sapiens
Source: CM4AI KOLF21J CRISPRi Gene Perturbation Atlas, Harmonizome

Up-regulated genes (240):
A1CF, ABCA6, ABCB11, ABLIM3, ACP7, ACY3, ADAMTS12, ADH1A, AKR7A3, ALLC, AMBP, ANKRD45, ANO3, AOC1, ARHGAP20, ARSF, ASPA, ASPDH, ATAD5, BAG4, BARX2, BSPH1, BTLA, C16orf82, C17orf107,
C1QTNF9B, C20orf204, C8orf76, CABP7, CAPN2, CCDC69, CCDC70, CCN6, CCR3, CD34, CEACAM20, CEBPZOS, CELA1, CELA3A, CELF3, CEP295NL, CETP, CFAP45, CFLAR, CHD8, CKM, CLDN34, CLU, CNTROB, COMP,
COX7B2, COXFA4L2, CPO, CSF1R, CTRB1, CXCR5, CXXC1, CYGB, DAAM2, DAGLA, DAO, DBF4B, DMRTC1B, DNAJB13, DPP3, DUSP29, ELSPBP1, EOMES, EXOC1L, FAM181B, FCAR, FER1L6, FNDC8, FOLR1, G0S2,
GAGE10, GASK1B, GBP6, GC, GCKR, GCOM1, GFRAL, GIPC3, GLOD5, GNG13, GPAT3, GPHRB, GSC, H3C13, HLCS, HNRNPL, HOXC4, IGFN1, IGIP, IGSF21, IL19, IL5, IP6K2, ISL1, ISLR,
ITGA8, KRT80, LIN7C, LMOD2, LRMDA, LRRC25, LTB4R2, LTF, LTK, LYPD5, MATCAP2, MBLAC1, MCHR1, MEIS1, MIEN1, MOBP, MOGAT3, MOV10L1, MRFAP1L2, MS4A13, MS4A15, MS4A6E, MUC13, MYADML2, MYH1,
MYOM2, NCKIPSD, NCOA7, NDP, NDST4, NEBL, NFAT5, NKX3-1, NPAP1, NR2F2, NR5A1, NUTM2F, OAS2, OCM2, OLFM4, OLFML1, OOSP1, OPRL1, OPRM1, OR2B11, OR51I2, OR6F1, OVOL1, PCCB, PCDHGA3,
PDE6C, PGAM4, PI16, PIGF, PKD1L1, PKN2, PLG, PLGLB2, PMP22, PNLDC1, POTEI, POU2AF2, PPP1R27, PPP1R2C, PRSS38, PTGER1, PXT1, PYGB, RASA4, RAX, RGS11, RGS20, RHOXF2, RNASE6, RRH,
RXFP2, S100B, SBK3, SCN10A, SEPTIN8, SERPINA6, SERPINC1, SERPIND1, SLC22A8, SLC25A24, SLC35G6, SLC40A1, SLC52A1, SLC6A17, SLC6A2, SLFN13, SLITRK1, SMIM5, SMPD1, SOS2, SOX1, SPATA22, SPATC1, SPDEF, SPMIP3,
SPRR2F, ST6GALNAC1, STRC, SULT6B1, SURF1, SYT15, SZRD1, TACR2, TAS1R2, TAS2R10, TAS2R9, TBC1D10C, TERF2IP, TFEC, THAP10, TLK2, TMCO2, TMEM132D, TMPRSS6, TMUB2, TNFSF14, TNNI2, TPRN, TRIM47, TRIM50,
TRIQK, TUBB8, TXNDC8, USH1G, VPS51, VSIG10L2, VSX1, VWA3A, WNT16, XPO7, ZAP70, ZIC4, ZNF121, ZNF366, ZNF503
